Organism: Homo sapiens
Source: Enrichr library LINCS L1000 Chem Pert
Set type: genes differentially expressed after treatment with a drug or compound
Resource: https://clue.io/

Up-regulated or higher (41):
ABLIM1, TOX4, ITGB3, KRT31, ABCG4, ZNF512B, CDKN2D, DPT, PTMA, GRK6, GTF2H2B, DAG1, PMM2, AP2B1, EPRS1, ARPC4, KLHL22, XBP1, CERS4, IGFBP1, TMEM230, TGFB2, ZNF768, MAP2K2, LHCGR,
PDIA6, DCAF11, ARID5B, AGO2, CDKN2A, ZNF132, ALDOB, CAPN10, CDC14B, SYK, NTRK2, LONRF3, PYY, AKT1, KCND3, IGFBP2

Down-regulated or lower (53):
- GTF2A1 (general transcription factor IIA subunit 1)
- SLC29A1 (solute carrier family 29 member 1 (Augustine blood group))
- ZC2HC1C (zinc finger C2HC-type containing 1C)
- ZNF787 (zinc finger protein 787)
- CNIH1 (cornichon family member 1)
- ELF5 (E74 like ETS transcription factor 5)
- ASB1 (ankyrin repeat and SOCS box containing 1)
- DYSF (dysferlin)
- RPN1 (ribophorin I)
- ARHGDIB (Rho GDP dissociation inhibitor beta)
- ZNHIT3 (zinc finger HIT-type containing 3)
- MYL9 (myosin light chain 9)
- ITIH3 (inter-alpha-trypsin inhibitor heavy chain 3)
- ABCC8 (ATP binding cassette subfamily C member 8)
- ITGB5 (integrin subunit beta 5)
- TIMM9 (translocase of inner mitochondrial membrane 9)
- SPDL1 (spindle apparatus coiled-coil protein 1)
- ZNF783 (zinc finger protein 783)
- ZYX (zyxin)
- CLTB (clathrin light chain B)
- AJAP1 (adherens junctions associated protein 1)
- CEP104 (centrosomal protein 104)
- HINT1 (histidine triad nucleotide binding protein 1)
- FERMT2 (FERM domain containing kindlin 2)
- DEGS1 (delta 4-desaturase, sphingolipid 1)
- C2CD2 (C2 calcium dependent domain containing 2)
- PLEKHH3 (pleckstrin homology, MyTH4 and FERM domain containing H3)
- ZNHIT6 (zinc finger HIT-type containing 6)
- ACTL8 (actin like 8)
- COA1 (cytochrome c oxidase assembly factor 1)
- STAT5B (signal transducer and activator of transcription 5B)
- EGFR (epidermal growth factor receptor)
- CROCCP3 (CROCC pseudogene 3)
- FEZ2 (fasciculation and elongation protein zeta 2)
- ZSCAN12 (zinc finger and SCAN domain containing 12)
- JPT2 (Jupiter microtubule associated homolog 2)
- BAD (BCL2 associated agonist of cell death)
- ESRRA (estrogen related receptor alpha)
- CD86 (CD86 molecule)
- FAM149B1 (family with sequence similarity 149 member B1)
- HROB (homologous recombination factor with OB-fold)
- DENR (density regulated re-initiation and release factor)
- GPATCH3 (G-patch domain containing 3)
- GPER1 (G protein-coupled estrogen receptor 1)
- DKC1 (dyskerin pseudouridine synthase 1)
- OXCT1 (3-oxoacid CoA-transferase 1)
- ARHGAP28 (Rho GTPase activating protein 28)
- ATP5MJ (ATP synthase membrane subunit j)
- CHIC2 (cysteine rich hydrophobic domain 2)
- GRK3 (G protein-coupled receptor kinase 3)
- ZPBP (zona pellucida binding protein)
- CCL19 (C-C motif chemokine ligand 19)
- ZNF79 (zinc finger protein 79)

Gene set: CPC011 VCAP 6H-BRD-K37798499-10.0
